CPC006 VCAP 24H-BRD-K43620258-80.0
Homo sapiens, Enrichr library LINCS L1000 Chem Pert

Set type: genes differentially expressed after treatment with a drug or compound
Resource: https://clue.io/

Up-regulated or higher (180):
AKR1C2, PIGF, RREB1, NRSN2, RBM15B, EHD3, IGHM, CLN3, TNFAIP8, AKT1, ASCL1, CHML, WASHC3, HRC, C2CD5, P2RY14, CASKIN2, DYNC2LI1, ANKRD12, TBC1D1, CREB1, RPL18, DCAF10, ARHGAP33, STX1A,
TCF12, ADD3, CHRM5, COL8A2, BNC2, ALDOB, TANK, HOXB8, EMX1, ASMT, HSD17B11, P2RY2, ADH5, MVB12B, PTGDR, NRTN, LZTS1, ITGB3, CYP2W1, ATP5MJ, MNAT1, CDKN3, EIF1AX, EPOR, RPL5,
DDB1, ALOX5AP, PNLIPRP1, IKBKB, EPS8, STXBP2, BAG4, RPA1, TANC2, ADRA2A, LMO4, GNAT1, CDC14A, GRID2, REEP4, EDA2R, DCAF11, PAX4, CACNA1I, RBCK1, PPARG, CPED1, CALHM2, APEH, PKP3,
FBXO9, SOX11, INHBE, RNF19A, CDKN2D, DPYSL4, ZNF468, EP300, AASS, CREM, WFDC8, ELP3, CCNC, NPR2, CEP97, RRP8, NPEPL1, PLCE1, AP2S1, ABCA1, JMJD7, GRM5, SYNRG, ITSN2, CNOT7,
PKLR, PRDM5, ATP2B3, TBC1D9, QPCT, PMP22, JUN, CPA4, BEX4, HEMK1, DPF2, APIP, GTSE1, PCDH7, ITGA8, DNAJC6, TCP11L1, ADRA2B, ABAT, CALM1, BMP3, TDRD3, EFCAB11, KRT31, DRD2,
SNCA, IQGAP1, DMPK, ITGBL1, PTPRC, PPP1CA, CD55, CDHR1, ERGIC3, CD81, PRKAG2, HBB, KDM4A, ALDH2, CYBB, CBFA2T2, TOR1AIP1, CHRNA9, EPAS1, GFAP, CPD, EPM2A, NPBWR2, GAR1, UNC93B1,
KAT8, NPRL2, ANP32A, TRIM13, DARS1, ALMS1, H2BC8, COCH, APOE, CHRD, CBLL1, DNAH9, TALDO1, ADAMTS8, CLOCK, CCL25, PPFIBP2, PPP1R14B, CAPRIN1, ERLIN1, GAA, C2CD2L, NEU2, CRBN, TAX1BP1,
RGS5, BMP7, CGGBP1, NRF1, IDH3A

Down-regulated or lower (114):
DLK2 DAXX DNAJC9 GFI1B ATP6V1D CD14 CDC42 ADGRE3 CHMP6 AQP1 COPB2 BSPRY GH1 ATP8B4 CYP1A1 CASP3 PLXND1 ANXA2 CDK2 RECK FN3K ART3 CLTCL1 ACSL5 ADSS2
MTFR1 DEGS1 PGRMC1 CTNNA1 HMBS PRKACA GTF2H4 QTMAN CCND3 EXOC3 KIFBP ZSCAN12 ST3GAL5 AMH CALR ZMYM2 EGFR DDX19A FOLH1 SBSPON ZNF862 CPNE3 CAMK2G RAD50 CMPK1
NIBAN1 ZSCAN16 MAPK9 TRAM2 P4HA2 ZYX APOE EGFL6 EFCAB14 LYRM1 ADRB2 CASC3 TGFBR2 CIB2 TEDC2 CMA1 CAPRIN2 ATP2A3 GABRG2 BTN3A1 DUSP4 STAT5B BCAT1 AKR1C1 ADAM5
ODR4 CYP2C9 CNOT4 GFRA2 FLJ11292 GUCY1A2 HCG4 PIP4K2B DSG2 FRMD4B SEC61A2 TATDN2 MACF1 DNAH3 ARHGAP25 BCLAF1 BCL6 CADM3 DNAJC1 TAF1A CADM4 NRG1 ANKRD36BP2 GNA11 ARL1
BHMT2 AMD1 TMEM259 SRC TIMM17B H2AC6 IDS GATA3 GATA2 SNTB2 GPRC5B EIF3H INKA2 APBB2
